Gene list: Perturb_11403_KD_CPT1A_SRP076884
Species: Homo sapiens
Database: Harmonizome dataset PerturbAtlas Signatures of Differentially Expressed Genes for Gene Perturbations
Description: KD perturbation targeting CPT1A in LNCaP cell line (Study accession: SRP076884) (PerturbAtlas)
Set type: gene perturbation
Association: gene-gene perturbation associations by differential expression of gene A following perturbation of gene B
Measurement: gene expression by RNA-seq

Increased expression (100):
MPI AMDHD2 SPON2 PLEKHH1 MARS1 MRNIP GULP1 TBPL1 CYREN ANKS1B VTI1B UNC5C SLC4A4 BEST1 CTBP1 SPATA1 CD27 DOP1A MIA3 CCDC152 THBS1 TNNI1 MARCHF7 FIZ1 IDUA
ABHD16B NXPH4 HNRNPU GJD3 CPLX1 TSEN54 WNT2B SERINC4 ZNF135 FRMD3 POLR1C MUS81 ARHGAP30 SLC26A1 ANGPTL6 BHMT KLC4 SHMT2 HEATR1 WTAP MXRA8 HGS SIRT5 SLC3A1 SPATA31H1
RASA1 PGM3 SIAH1 MACROH2A1 PHKG1 PIGB PPID LRRC75A H2BC15 EVA1B ZFHX3 EIF2S1 PEX10 ENG SIPA1 FBXO22 ACSS3 ADAM17 BBOF1 DNASE1L2 ATG9B C14orf93 ZFYVE16 QRICH2 POLH
HDAC9 HDDC2 RUBCN FBXL17 CHDH NEIL1 GARIN5A GNAQ THBS2 PPIL2 JMJD4 SLC1A5 HBP1 ZBTB45 SRMS NEIL2 ITGB1BP1 SLC2A12 XPO1 ZNF175 COG5 LRRC14 VAMP1 ATG7 PTGR2

Decreased expression (100):
POLG, ERCC1, H4C9, CIMIP2A, SRR, PCNX4, TTI2, GRIN1, LRRC41, LRTOMT, LCORL, EXOSC9, PAQR4, FADS1, MXD3, CIRBP, MMACHC, ENOSF1, EME1, DCAF1, MLX, ASB6, CIAO3, CCDC107, LOC122455342,
RER1, SNX22, ITFG2, PLLP, CCDC73, NR1I3, ACSBG1, CLBA1, E2F5, DDTL, SLA2, TUBGCP2, TEX2, PKMYT1, THAP3, CLCC1, TECPR1, DLEC1, STK16, ACTMAP, FMO1, PHYKPL, ACAT2, NCAPH2, FANCD2OS,
POLR3H, TRIM59, SAMD11, RMND5B, IGF2R, TCP1, RETREG3, FANCI, GPS2, CYFIP1, KRI1, INTS8, PMEL, SPTAN1, CXCR5, ERN2, LRRC59, CD74, MYL5, TSPAN31, ADCY3, TUBB6, WDR33, CNP, LCTL,
PDGFRL, ENO3, METTL5, TFIP11, GATC, FAM149B1, DNASE1, CCNK, MAN1B1, RSPH9, PSMC3IP, SMCR8, MCMDC2, NME7, MROH1, FBXL3, DNAH11, TOX4, PIAS1, UTP23, LHFPL5, CENPP, RNF24, C19orf44, PMCH
